# CPC005 A549 6H-st638-10.0

Organism: Homo sapiens
Source: Enrichr library LINCS L1000 Chem Pert
Set type: genes differentially expressed after treatment with a drug or compound
Resource: https://clue.io/

Up-regulated or higher (30):
- AMACR (alpha-methylacyl-CoA racemase)
- BAX (BCL2 associated X, apoptosis regulator)
- BMP7 (bone morphogenetic protein 7)
- BUB1 (BUB1 mitotic checkpoint serine/threonine kinase)
- CACNA1I (calcium voltage-gated channel subunit alpha1 I)
- CASP6 (caspase 6)
- CCNC (cyclin C)
- CD40 (CD40 molecule)
- CEP72 (centrosomal protein 72)
- CHML (CHM like Rab escort protein)
- CIB2 (calcium and integrin binding family member 2)
- CLEC1B (C-type lectin domain family 1 member B)
- CLTB (clathrin light chain B)
- DDX19A (DEAD-box helicase 19A)
- HHLA1 (HHLA1 neighbor of OC90)
- HNRNPA3 (heterogeneous nuclear ribonucleoprotein A3)
- IL15 (interleukin 15)
- IL6ST (interleukin 6 cytokine family signal transducer)
- KLHDC8A (kelch domain containing 8A)
- NPR1 (natriuretic peptide receptor 1)
- NPRL3 (NPR3 like, GATOR1 complex subunit)
- NXT1 (nuclear transport factor 2 like export factor 1)
- PGM5 (phosphoglucomutase 5)
- PPFIBP2 (PPFIB scaffold protein 2)
- RTN3 (reticulon 3)
- TCP10L3 (t-complex 10 like 3 (pseudogene))
- ZNF287 (zinc finger protein 287)
- ZNF821 (zinc finger protein 821)
- ZNF83 (zinc finger protein 83)
- ZNF862 (zinc finger protein 862)

Down-regulated or lower (42):
ACAA2, NPAS2, ANKRA2, CAPN10, C11orf71, P4HA2, NOSIP, CDK1, CCL5, PRX, CYP3A43, ZNHIT2, ZNHIT6, ARL4C, MIF, AURKA, VAT1, EHMT1, PRKACA, EI24, PLXNA1, NPEPL1, ZNHIT3, RREB1, COL4A1,
FDFT1, TCF12, SRC, ADAMTS7, REEP4, GFUS, RPA1, ZNF783, SERPINB13, SPINK2, XBP1, TSPAN3, ABCA5, ODR4, ZNF79, ATP2C1, NFKBIE
